Organism: Homo sapiens
Source: Enrichr library LINCS L1000 Chem Pert
Set type: genes differentially expressed after treatment with a drug or compound
Resource: https://clue.io/

Up-regulated or higher (25):
ESR1, COL8A2, CRBN, APOE, TBC1D1, AMACR, EHMT1, IGFBP1, GRID2, COX7B, ATP2B1, ITSN1, ADH5, IL16, CCL5, TRIM13, ADRA1A, ASRGL1, AK2, RRP8, USP14, FRMPD1, C2CD5, ASCC3, SNCA

Down-regulated or lower (4):
BAD, CD86, TFDP1, TIMM17B

Set: CPC017 MCF7 24H-t 0901317-10.0
